# CPD002 PC3 6H-wortmannin-10.0

Organism: Homo sapiens
Source: Enrichr library LINCS L1000 Chem Pert
Set type: genes differentially expressed after treatment with a drug or compound
Resource: https://clue.io/

Up-regulated or higher (139):
- AAK1 (AP2 associated kinase 1)
- ABCA4 (ATP binding cassette subfamily A member 4)
- ABHD17B (abhydrolase domain containing 17B, depalmitoylase)
- ACTB (actin beta)
- AK2 (adenylate kinase 2)
- AKT3 (AKT serine/threonine kinase 3)
- ANKRA2 (ankyrin repeat family A member 2)
- ANP32A (acidic nuclear phosphoprotein 32 family member A)
- AP1S1 (adaptor related protein complex 1 subunit sigma 1)
- AP2S1 (adaptor related protein complex 2 subunit sigma 1)
- APOBR (apolipoprotein B receptor)
- APOE (apolipoprotein E)
- ARID5B (AT-rich interaction domain 5B)
- ARMH3 (armadillo like helical domain containing 3)
- ASB4 (ankyrin repeat and SOCS box containing 4)
- ASMTL (acetylserotonin O-methyltransferase like)
- ATF1 (activating transcription factor 1)
- ATP1A1 (ATPase Na+/K+ transporting subunit alpha 1)
- ATP2C1 (ATPase secretory pathway Ca2+ transporting 1)
- ATXN10 (ataxin 10)
- ATXN2L (ataxin 2 like)
- AURKA (aurora kinase A)
- BAIAP2 (BAR/IMD domain containing adaptor protein 2)
- BICC1 (BicC family RNA binding protein 1)
- C11orf71 (chromosome 11 open reading frame 71)
- C1QA (complement C1q A chain)
- C1QB (complement C1q B chain)
- CA14 (carbonic anhydrase 14)
- CA3 (carbonic anhydrase 3)
- CACNG4 (calcium voltage-gated channel auxiliary subunit gamma 4)
- CACNG5 (calcium voltage-gated channel auxiliary subunit gamma 5)
- CALHM2 (calcium homeostasis modulator family member 2)
- CALM1 (calmodulin 1)
- CAPN10 (calpain 10)
- CASC3 (CASC3 exon junction complex subunit)
- CASKIN2 (CASK interacting protein 2)
- CBLL1 (Cbl proto-oncogene like 1)
- CCDC106 (coiled-coil domain containing 106)
- CCDC6 (coiled-coil domain containing 6)
- CDC14A (cell division cycle 14A)
- CENPI (centromere protein I)
- CEP72 (centrosomal protein 72)
- CFLAR (CASP8 and FADD like apoptosis regulator)
- CHIC2 (cysteine rich hydrophobic domain 2)
- CHM (CHM Rab escort protein)
- CHMP1B (charged multivesicular body protein 1B)
- CHRNG (cholinergic receptor nicotinic gamma subunit)
- CLDN7 (claudin 7)
- CLEC11A (C-type lectin domain containing 11A)
- CLEC4A (C-type lectin domain family 4 member A)
- CNPY2 (canopy FGF signaling regulator 2)
- COL1A1 (collagen type I alpha 1 chain)
- COPZ2 (coat protein complex I subunit zeta 2)
- CORO1A (coronin 1A)
- CRYGC (crystallin gamma C)
- CST8 (cystatin 8)
- CTSB (cathepsin B)
- CTTN (cortactin)
- CUL9 (cullin 9)
- CYBB (cytochrome b-245 beta chain)
- CYP2R1 (cytochrome P450 family 2 subfamily R member 1)
- CYP3A43 (cytochrome P450 family 3 subfamily A member 43)
- DBF4 (DBF4-CDC7 kinase regulatory subunit)
- DBH (dopamine beta-hydroxylase)
- DCTD (dCMP deaminase)
- DDX52 (DExD-box helicase 52)
- DHRS12 (dehydrogenase/reductase 12)
- DTL (denticleless E3 ubiquitin protein ligase adapter)
- EHD1 (EH domain containing 1)
- EIF1AX (eukaryotic translation initiation factor 1A X-linked)
- ELK4 (ETS transcription factor ELK4)
- EMC7 (ER membrane protein complex subunit 7)
- EPHA3 (EPH receptor A3)
- EPHB2 (EPH receptor B2)
- EPS8L1 (EPS8 signaling adaptor L1)
- ESD (esterase D)
- EXOG (exo/endonuclease G)
- FAM184A (family with sequence similarity 184 member A)
- FAM53C (family with sequence similarity 53 member C)
- FBXL6 (F-box and leucine rich repeat protein 6)
- FUBP1 (far upstream element binding protein 1)
- FZD1 (frizzled class receptor 1)
- GNAI3 (G protein subunit alpha i3)
- HAUS5 (HAUS augmin like complex subunit 5)
- HBB (hemoglobin subunit beta)
- HBS1L (HBS1 like translational GTPase)
- HMGCS1 (3-hydroxy-3-methylglutaryl-CoA synthase 1)
- HMX1 (H6 family homeobox 1)
- HNF4G (hepatocyte nuclear factor 4 gamma)
- HNRNPH3 (heterogeneous nuclear ribonucleoprotein H3)
- HSD17B11 (hydroxysteroid 17-beta dehydrogenase 11)
- HTR5A (5-hydroxytryptamine receptor 5A)
- IGF1R (insulin like growth factor 1 receptor)
- IGF2R (insulin like growth factor 2 receptor)
- IL17RC (interleukin 17 receptor C)
- INTS1 (integrator complex subunit 1)
- ITGB3 (integrin subunit beta 3)
- KCNQ2 (potassium voltage-gated channel subfamily Q member 2)
- KLHL22 (kelch like family member 22)
- LIMCH1 (LIM and calponin homology domains 1)
- MAMLD1 (mastermind like domain containing 1)
- MBOAT7 (membrane bound acylglycerophosphatidylinositol O-acyltransferase MBOAT7)
- MIR9-1HG (MIR9-1 host gene)
- MNAT1 (MNAT1 component of CDK activating kinase)
- MSX1 (msh homeobox 1)
- NFATC3 (nuclear factor of activated T cells 3)
- NOS3 (nitric oxide synthase 3)
- NOSIP (nitric oxide synthase interacting protein)
- NOTCH2 (notch receptor 2)
- NPEPL1 (aminopeptidase like 1)
- NR2F6 (nuclear receptor subfamily 2 group F member 6)
- PCBD1 (pterin-4 alpha-carbinolamine dehydratase 1)
- PHKB (phosphorylase kinase regulatory subunit beta)
- PMPCA (peptidase, mitochondrial processing subunit alpha)
- PNLIPRP2 (pancreatic lipase related protein 2 (gene/pseudogene))
- POU5F1P4 (POU class 5 homeobox 1 pseudogene 4)
- PPARG (peroxisome proliferator activated receptor gamma)
- PPP2R3C (protein phosphatase 2 regulatory subunit B''gamma)
- PRCP (prolylcarboxypeptidase)
- PROS1 (protein S)
- PSMD9 (proteasome 26S subunit, non-ATPase 9)
- PTMA (prothymosin alpha)
- PUDP (pseudouridine 5'-phosphatase)
- PUF60 (poly(U) binding splicing factor 60)
- RAP1GAP (RAP1 GTPase activating protein)
- RARB (retinoic acid receptor beta)
- RASGRF1 (Ras protein specific guanine nucleotide releasing factor 1)
- RBM6 (RNA binding motif protein 6)
- RBPMS (RNA binding protein, mRNA processing factor)
- REEP4 (receptor accessory protein 4)
- RSU1 (Ras suppressor protein 1)
- SGF29 (SAGA complex associated factor 29)
- SLC25A16 (solute carrier family 25 member 16)
- ST3GAL6 (ST3 beta-galactoside alpha-2,3-sialyltransferase 6)
- TBXA2R (thromboxane A2 receptor)
- TP53 (tumor protein p53)
- UGDH (UDP-glucose 6-dehydrogenase)
- URI1 (URI1 prefoldin like chaperone)
- ZNF451 (zinc finger protein 451)

Down-regulated or lower (99):
ABHD2, ACTL7A, ADAM5, ANK2, API5, ARAP3, ARIH2, ARSD, ATP9A, AUP1, B4GALT4, B4GALT7, BGN, BORA, BRCA2, BTC, CADM3, CANT1, CASP3, CCDC85C, CD27, CD55, CD86, CHD8, CLASP2,
COMT, COX7A2, COX7B, CRB1, CSGALNACT2, DDX19A, DHRS2, DNPH1, DPP6, DPY19L2P2, EED, EHBP1, ELSPBP1, EPB41L1, FAM120A, FBXO46, FGFR2, GDI2, GH1, GJD2, GLYR1, GRK3, GRM2, GYG2, HAT1,
HAUS7, HLA-DRA, HROB, HSPH1, HTR2C, HTR3A, HUNK, IFNA2, IL6ST, IMPDH1, IPO13, KCND2, KIAA0509, KLHL23, KLK13, KNOP1, LAMA4, LOC1720, LPCAT4, LPGAT1, MAGOHB, MELK, MPP3, MYO1F, NAXD,
NFIB, NISCH, NRAS, NRIP1, NUP133, PDIA6, PHGDH, PIN1, PRLH, PSME2, RBM8A, RFX5, RMC1, RPN1, STAT5B, TBC1D13, TM9SF1, TMEM50A, TPSB2, ZNF783, ZNF79, ZNF91, ZNHIT2, ZNHIT6
